# MGS1282 Murine heart pan PPAR agonist 20mgkg v untreated GSE31561

Organism: Mus musculus
Source: Enrichr library SysMyo Muscle Gene Sets
Set type: genes differentially expressed in disease samples or models against controls
Resource: http://sys-myo.rhcloud.com/

Down-regulated or lower (129):
Galm, Hopx, Sox7, Asb12, Apln, Hdac11, Spata6l, Copz2, Rnf207, Ghr, Man2a2, Cenpf, Ptgr3, Wwp1, Gsg1l, Neo1, Lrrtm3, Rtn2, Ptpn4, Emilin2, Cc2d2a, Rapsn, Med12l, Ppp1r3b, Sybu,
Tgfb3, Bank1, Ecm2, Gypc, Frem2, Myct1, Fkbp9, Pip4p2, Gstt1, Slc18b1, Ikzf2, Pcmtd2, Casq1, Creld1, Ppp1r9a, Otud7b, Ltbp1, Pbx1, Rftn2, Epb41l4a, Rhobtb3, Echdc2, Bcl11a, Kifc2, Itgb6,
Pink1, Mrln, Satb1, Lrp4, Abhd14b, Prkab2, Gas1, Ces1d, Kbtbd3, Gm16793, Myo5c, Thy1, Tcf15, Rassf3, Zfp39, Rbms2, Erbb3, Hacl1, Taf9b, Fam241b, Smoc2, Scmh1, Mapt, Rnf150, Il10rb,
Nudt3, Zmym3, Zfp260, Dbp, Btf3l4, Lclat1, Lztfl1, Ssu2, Crhr2, Pnck, Fgf16, Gm11627, Plxnd1, Zfand4, Atpaf1, Mdga1, Rdm1, P2rx6, Nckap5, Appl2, Klhl30, Htra1, Cbr1, Nt5c3b, Laptm4b,
Phkg1, Hspa12a, Penk, Clcn1, Epb41l3, Sfxn4, Lonrf1, Scaper, Pxdn, Tmod4, Ppp2r3a, 1700047M11Rik, Pttg1, Ky, Igdcc4, Camta1, Nrarp, Trpc3, Mlf1, S1pr5, Rab24, Ddc, Mycn, Cux2, Prdx2,
Eldr, Abcc9, Rbfox1, Ralgapa2

Study: GSE31561
